Cinanserin
Homo sapiens, Enrichr library LINCS L1000 Chem Pert Consensus Sigs

Set type: genes differentially expressed after treatment with a drug or compound
Resource: https://maayanlab.cloud/sigcom-lincs/#/Download

Up-regulated or higher (247):
ABCA8, ABCC4, ACTA2, ACTG2, ADH5, AK1, ALOX5AP, AMD1, ANK2, ANO1, AP3M2, APOC1, ARHGAP15, ASF1A, ATF5, ATG3, AURKA, AURKB, BAMBI, BLM, BOLA1, BTBD3, C1R, C7, CBY1,
CCL5, CCN3, CCNG1, CD2, CDC45, CDK2AP2, CENPU, CHODL, CLGN, COG2, COL4A2, CORO1A, CREB1, CXCL8, CYP11A1, CYP17A1, CYP21A2, CYP4B1, DBF4, DCN, DDR2, DECR1, DES, DHCR7, DKK1,
DKK3, DLK1, DNTTIP2, DPYSL3, E2F2, ECI2, ECM2, EFHC2, EIF5, ELAVL1, ELOVL5, EXOC1, EYA2, FADD, FADS2, FAM117A, FBLN1, FBLN5, FBN2, FCGR3B, FDPS, FEZ1, FST, FTH1, G0S2,
GAL, GATA1, GBP2, GEM, GINS1, GJA1, GLRX2, GMPR, GSTA4, GYPC, HBB, HBD, HBZ, HLA-DPB1, HMBS, HMGB3, HOPX, HPF1, HPGD, HPGDS, HSDL2, HSPA12A, HTR2B, IFI16, IFI27,
IGF1, IGHMBP2, ITGAM, ITM2A, KANK2, KAZN, KCNN2, KIAA0753, KLF1, KLHL21, KYAT3, LAPTM4B, LAPTM5, LBH, LCN2, LCP1, LCP2, LIMS1, LRIG1, LRRN3, LSAMP, LTBP1, LTF, LYL1, MAMLD1,
MARCKSL1, MATN2, MCM3, MCOLN1, MDK, MEIS1, MEIS2, MID1IP1, MORC4, MOSPD1, MOXD1, MPHOSPH6, MRPS11, MRPS16, MT3, MUC16, MYB, MYH10, MYH11, MYL9, MYLK, NAV3, NDP, NDUFS8, NEFH,
NFE2, NPY, NR4A2, NUDT11, NVL, NXF3, OSGEP, OXTR, PAK1IP1, PARP2, PELO, PGLYRP1, PHF11, PHKA1, PIP4K2A, PIR, PKP1, PLAAT4, PLN, PLP1, PLTP, POLE2, POLR3K, POU4F1, PPFIA1,
PPIF, PPP2R3C, PSMB5, PSMD10, PSMD2, PSRC1, PTGDS, PTGIS, PTN, PTPN7, PTPRC, RAB6A, RAMP1, RAP1A, RARRES2, RBM3, RBM34, RBM38, RBP1, RBPJ, REC8, REEP1, RFC4, RGS10, RGS4,
RNF8, ROBO1, RPS4Y1, RSAD2, RUNX1, S100A8, SAMM50, SCD, SCGB2A1, SEMA3C, SERPINE2, SFN, SFRP4, SLC15A2, SLC2A1, SLC44A4, SLC47A1, SLC6A8, SLN, SNX7, SORBS1, SPDL1, SPON1, SRPX, ST6GALNAC2,
STAP2, STAR, STK32B, TAGLN2, TAX1BP3, TCF21, TGFB3, TIMM9, TMEM158, TMOD1, TSPAN8, TSPO, TTC1, TUBB4B, UQCR10, UROD, VPS45, VRK1, VSIG4, WFDC1, ZC3HAV1, ZCCHC24

Down-regulated or lower (243):
ABAT, ACOX2, ACP5, ACVR1B, ADAMDEC1, ADAMTS5, ADCY9, ADIRF, AHR, AKAP9, ALB, ALDOB, AMOTL2, ANPEP, AOX1, APBB2, APH1A, APLP2, APOA1, APOH, APOLD1, AQP1, AQP3, ARF3, ARID4B,
AZGP1, BACH1, BAZ2A, BCAM, BCL3, BLNK, CA11, CA2, CALM3, CALR, CAPG, CAST, CCN1, CCR1, CD302, CD320, CDC25B, CDC42, CDH1, CEP57, CFB, CHD7, CHGB, CLDN3, CLIP1,
CNDP2, CNPY3, COBLL1, COL2A1, COL5A2, CPE, CPVL, CRABP2, CREB3L2, CRIP1, CRYBG1, CST6, CTSZ, CUX1, CXCL5, CXCL6, CYB5A, CYP26B1, CYP27B1, DDIT4, DEFA5, DIO1, DMXL2, DNAJB9, DPYD,
DUOX2, DUSP5, EFHD1, EFR3A, EGF, EHD4, EMP1, ENPP2, EPB41L4B, EPS8L2, EXT1, FABP1, FAM13A, FBP1, FBXL14, FBXO46, FBXW7, FCGBP, FGFR3, FLNB, FN1, FNDC3B, FOLR1, FRY, FXYD2,
GABARAPL1, GADD45B, GLRX, GNAS, GNE, GOLT1B, GPRC5A, GRIA2, GRINA, GSTA1, HERPUD1, HK2, HOXC10, HOXC6, HPSE, ID1, IFRD2, IGFBP2, INSR, IRAK3, ITGB1BP1, JMJD1C, KCNJ15, KCNJ16, KCNJ2,
KRT18, KRT81, KYNU, L1CAM, MAGEA3, MAGEA4, MAGEA6, MAL, MAP7, MDFIC, MEOX1, MET, MT1E, MT1F, MT1G, MT1H, MT1HL1, MT1M, MT1X, MT2A, MYH9, MYL6B, MYO1B, MYO5C, NAT1,
NBEA, NEBL, NFATC3, NTRK2, NUCB1, PAH, PAN2, PCBP2, PCK1, PCK2, PCSK1, PDK4, PEG10, PER2, PGAM1, PGF, PLEKHA1, PLSCR3, PLVAP, PMM2, PNMA8A, PON3, PPL, PPM1H, PRSS3,
PTPRN2, RAB17, RAP1GAP2, RAPGEF5, RBKS, RBM47, RBP4, REG3A, RETREG1, RGS5, RNF128, RNF167, RTN2, S100A10, SASH1, SCNN1A, SDC2, SEL1L, SERPINA1, SERPINA6, SEZ6L2, SF3A2, SGK1, SLC19A2, SLC27A2,
SLC27A3, SLC38A1, SLC39A8, SLC3A1, SMAD7, SNX10, SNX13, SOWAHC, SPAG9, SPATA2L, SPINT1, SPINT2, SPR, SRC, STAT6, STC1, STX1A, SULT1C2, TAF1D, TBC1D1, TBC1D9, TCTA, TFPI, TFPI2, TGFBI,
THBD, TLR4, TM4SF1, TMBIM6, TMEM176B, TNNT1, TNS3, TOX3, TPBG, TPD52, UGT2B28, VAMP8, VASP, XBP1, YWHAE, ZBTB10, ZNF395, ZNF91
